Gene set: CPC006 NCIH596 6H-rottlerin ncgc00025228-11-9.68
Species: Homo sapiens
Database: Enrichr library LINCS L1000 Chem Pert
Set type: genes differentially expressed after treatment with a drug or compound
Resource: https://clue.io/

Up-regulated or higher (67):
ATF4 MYOZ1 ZRSR2 GHITM HMGN2 B9D2 COA1 ZNF862 MIA2 CA4 DPYSL4 ERV3-2 CTRB2 UBE3C CD40 TMEM267 ESYT1 FOXJ3 CDADC1 BICD1 CYP2A6 CXCR1 HNRNPH2 MEST CISH
ADAMTS8 ERG DISC1 HTR3A CLPP ADARB1 BTBD8 JMJD7 ANKRD12 ILF3 CEBPE NOAZFP PVRIG C2CD5 ADAM28 APOA1 BCL7A H1-1 DAP EP300 CACNG5 PPP2R5D SEC22B ABCA1 CD81
PPP6R1 ATP6V1D ARAP1 CDC14A NUFIP1 EHD2 ADCK2 CLN3 NPRL3 DYNC1LI2 CYB561 GRM5 PREPL DUSP11 ZNF821 CLU BEX4

Down-regulated or lower (76):
ACOX1, ADK, AKAP1, ALPK1, ANK2, APOOL, ARFRP1, ATP6V0E1, ATP6V1E1, B4GALT4, BABAM2, BAZ2A, BBS4, BID, BIRC5, BLM, BPESC1, CA12, CAPN6, CAPNS1, CCKBR, CD4, CEP85, CLEC16A, CLTB,
CRLF1, CTAG2, CTSD, CTTN, CXCL9, DDX17, DICER1, DIPK2B, DKK3, EPS8, FN1, GLUL, H2AZ2, HSP90B1, HSPH1, HTR5A, INPP1, ITGB3, JADE2, KAT7, KCNK5, KHDRBS3, KIRREL1, LHX1, MACF1,
MAU2, MELK, MKNK1, MTHFD2, NOTCH2, NPBWR2, NR2F6, PDLIM4, PI3, PIK3R3, PLEKHH3, PMP22, PMPCA, PNLIPRP2, PRY, PSG6, RAB11FIP2, RAB27A, RARB, ST3GAL6, TAPBPL, TM4SF1, TNK2, TRPM3, TXNRD1,
WWOX
